Gene set: NOTCH1 Reactivation  (WASHOUT - 4 Hours) human GSE29544 sample 2570
Species: Homo sapiens
Database: Enrichr library Gene Perturbations from GEO
Study: GSE29544
Set type: genes differentially expressed after knockdown, knockout, mutation or overexpression of the named gene
Resource: http://www.ncbi.nlm.nih.gov/geo/

Up-regulated or higher (384):
ABCA1 ACKR3 ACTL8 ADAT2 AIRIM AJAP1 ALDH3B2 ALG2 ALKBH1 ALKBH2 AMDHD1 APCDD1 ARHGEF3 ARL5B ATG101 ATP6AP1L ATP6V0A4 AVEN BAIAP2 BCHE BCLAF3 BLOC1S6 BMP4 BTBD3 BYSL
C11orf96 C12orf60 C2orf42 CAPSL CARD8-AS1 CCDC121 CCDC86 CD244 CD27 CD300A CD55 CDC37L1 CEP83 CHAC2 CHCHD4 CHI3L2 CHM CHST15 CLN8 CLSTN2 COL5A3 CPA4 CPA5 CR2 CYFIP1
CYP27B1 CYTIP DBH-AS1 DDX31 DDX55 DENND2D DET1 DGCR8 DIP2C DLEU1 DNAJA1 DNAJB1 DNAJB4 DNAJB9 DNAJC25 DNLZ DTX1 DUS3L E2F5 E2F6 EARS2 EIF4EBP3 EN1 EPB41L5 EPC2
EPOP ESF1 EXOC8 EXOSC5 FAM120AOS FAM220A FAM27C FAM27E3 FBXO31 FEM1C FGFBP3 FGR FKRP FKTN FLJ44896 FOCAD FRAT2 GATC GEMIN6 GFOD1 GIMAP2 GIMAP5 GIMAP6 GIMAP7 GMNN
GPR137B GPR157 GPR174 GRPEL1 GRWD1 HEATR5A HES1 HES4 HES5 HEY1 HSPA1A HSPA1B HSPA8 HSPBAP1 IBA57 ICAM2 ICOS IFRD2 IGF1R IGHV4-59 IL4 IL7R IPO4 KBTBD6 KBTBD8
KCNJ14 KCNK5 KCNMA1-AS1 KCTD12 KICS2 KIF3A KLF10 KLHDC10 KLHL2 KLHL21 KNOP1 KTI12 LARS2 LIMS2 LINC00226 LINC00921 LINC01093 LINC01120 LOC100129447 LOC100129461 LOC100130468 LOC100131262 LOC100287241 LOC100290278 LOC100506870
LOC100507028 LOC100507237 LOC100507486 LOC100507600 LOC101927151 LOC102606465 LOC221272 LOC284242 LOC642533 LOC90784 LRCH1 LRIG3 LRP4 LRP8 LYAR LYSMD3 LYST MACIR MAFB MAN1A1 MARS2 MBLAC2 MCAT MCPH1 MED18
MED21 MEST METTL1 METTL13 MGC16142 MIEF1 MINPP1 MIR155HG MIR646HG MIR9-2HG MLKL MLYCD MORC2 MRPS17 MRTO4 MSANTD2 MSANTD4 MTERF3 MYBBP1A MYO7B NARS2 NDEL1 NDUFAF4 NETO2 NINJ1
NINJ2 NKIRAS1 NKX2-5 NLE1 NLGN4X NOC3L NOM1 NOP14 NOP2 NOTCH3 NR1D2 NRARP NRAV NUBP1 NUDT9P1 NUP35 P2RX5 PAFAH2 PAK1IP1 PARS2 PCBP3 PCDH19 PCGF5 PDCD2L PDE10A
PDIA5 PDP2 PER2 PEX12 PFKFB2 PIGW PKP1 PLGLA PLGLB2 PMEPA1 POLG2 POLR1A POLR1C POLR1E POLR1G POLR3D POMT1 POP1 PPAN PPRC1 PRKCA PRMT3 PRMT7 PRR5 PTER
PUDP PUS1 PUS3 PUS7L RAD50 RASAL1 RBM28 RFESD RGPD1 RGPD6 RLIG1 RNF144A RPE RPP40 RPS24 RPUSD4 RRP15 RRP9 RRS1 RSRP1 RTL10 RXYLT1 SACK1D SCN7A SEMA7A
SENP8 SHQ1 SLC29A1 SLC35F2 SMYD5 SNHG16 SNHG20 SNHG3 SNORA21 SOWAHA SPRYD4 SRFBP1 SRPRB STEEP1 SUSD5 SWI5 TAF1A TASP1 TBCC TENT5C TFAP4 THNSL1 TIGD1 TMA16 TMED7-TICAM2
TMEM158 TMEM181 TMTC3 TRMT2B TRNT1 TSEN2 TSLIG2 TTC16 TUBD1 TWNK UBXN8 ULBP2 UTP14A UTP15 UTP20 UTP25 VHL WDR12 WDR47 WDR5B WDR74 WDR75 YOD1 YRDC ZBED8
ZBTB6 ZBTB9 ZFP2 ZFP30 ZFP36 ZFP69 ZFP69B ZFP82 ZFY ZFYVE21 ZHX1 ZMYND11 ZNF12 ZNF134 ZNF14 ZNF17 ZNF2 ZNF200 ZNF202 ZNF225 ZNF239 ZNF256 ZNF260 ZNF263 ZNF267
ZNF268 ZNF304 ZNF33A ZNF33B ZNF354B ZNF37A ZNF416 ZNF420 ZNF436 ZNF45 ZNF485 ZNF501 ZNF526 ZNF547 ZNF564 ZNF566 ZNF569 ZNF570 ZNF571 ZNF607 ZNF623 ZNF670 ZNF671 ZNF691 ZNF765
ZNF780A ZNF782 ZNF786 ZNF823 ZNF850 ZNF879 ZSCAN4 ZSWIM3 ZZZ3

Down-regulated or lower (216):
GOLGA8H, TAP1, CT45A1, NOG, DNMT3B, AK4, TMEM187, EDEM1, YBX2, IQUB, H1-3, AS3MT, NEAT1, ICMT-DT, PPP1R18, LOC100507419, DNTT, ATP2B1-AS1, INTS6-AS1, CASTOR3P, EVI2B, CCR9, TMEM107, PTP4A3, FYB1,
ICAM4, LOC100506797, SLC2A14, SLC23A1, C21ORF116, PLSCR4, IL32, NUDT6, DUXAP9, LINC00623, DUSP10, NRM, PHF1, BMPR1A, DSC1, RARA-AS1, ANXA2R, KDM7A, CLGN, CNN2, FNBP1, GPCPD1, CCNA1, PIK3C2B, ACAP1,
PSMB8, TOX, HEMGN, FZD2, ADA2, PTPRC, TK1, SGK1, H1-0, AEBP1, LOC100294362, LOC100507507, RBM14-RBM4, SBK1, UCP2, LOC100996286, H3-3B, ELF1, RNASE6, LIME1, LGMN, CENPU, LOC100505851, MFAP4, ARL4C,
SLC12A7, LINC01558, CRISPLD1, LOC100506819, LOC101928708, CD52, ARRDC3, ELF4, TOX2, FLOT1, TENM2, RGL2, MC4R, FLJ37786, SAT2, ARHGAP9, SLC43A1, ROGDI, STRADB, OPRPN, TBC1D10C, LINC00537, MNMIP1, PDK1, TSPAN33,
NDRG1, GABBR1, MAPK3, MIR210HG, TM7SF2, SPATA31A1, HHIP-AS1, LIMD2, DAB2, NALF1, CT45A3, IGK, GNAI1, EEIG2, TTC32, IGKC, RGCC, SLC50A1, OTX2-AS1, LOC113230, LOC100506802, EMP3, ID3, CD96, PCOLCE,
RCAN3, LOC221814, PCK2, KDM7A-DT, FAM117A, CREG2, HCN3, ADD3, HESX1, SHOX, FAM241B, SLC2A3, SHISA2, MTCL1, ZNF792, FOXD1, TSNAX-DISC1, CCR7, WDR54, TTK, CCDC144BP, SSBP2, MPPED2, SLFN5, CIART,
CDKN2C, SEMA3E, PFKFB4, MYO1G, SLC7A3, SLC26A4-AS1, RUBCNL, ITGB1BP2, PAQR7, LOC101927131, MYL5, GABRB1, PFKFB3, RAB37, H1-10, GDPD3, CTTNBP2, PHF19, ABCA7, DAAM2, C16orf54, NECTIN3, LOC100510224, GLCCI1, DOK2,
LOC100132356, CACNB3, TP53TG3B, PARP8, MYO18A, GNAZ, LOC100049716, FAM171A1, ASH1L-AS1, PIM1, ZBTB24, KIFC2, NFIA, C14ORF181, IGFBP2, BNIP3, SYNE3, CD83, ADGRB2, ZNF662, MOV10, LOC100288673, LOC285957, BNIP3L, ORAI3,
ENO2, TP53INP2, DDAH2, LINC01138, RASGRP1, CHD3, GOLGA6L5P, PSMB9, ABCG1, SKAP1, GRK3, CCM2, GALM, ELOVL4, IER3, DDB2
